Set: Diffusion network shows ranking effect, PMC7034926 (Table2)
Species: Homo sapiens
Database: Enrichr library Table Mining of CRISPR Studies
Study: PMC7034926
Set type: hits from tables of published CRISPR screens

Genes (20):
CAMKK2 CDK5R2 CDK6 CSNK2B DGKE DUSP1 DYRK1B EP300 LATS1 MAPK1 MAPK14 MAPK3 PCK1 PI4KA PIK3R1 PKN3 PLCG1 PLK1 SHC1 UBC
